Organism: Homo sapiens
Source: Harmonizome dataset DeepCoverMOA Drug Mechanisms of Action
Set type: drug perturbation
Association: gene-small molecule associations by differential expression of gene following small molecule perturbation
Measurement: protein expression by mass spectrometry

High expression (100):
ARSB HIPK1 DOCK11 GLI4 CFAP57 SLC4A3 DKK1 ATG101 XBP1 ITSN1 PIP ZNF616 ANTXR2 FKBP2 TMEM260 ZNF655 SPCS1 MCEE YIF1B LSR SNX17 KLHDC8B ZBED8L LRRC46 YAE1
MRPS18C RPS21 ANKRD39 SMPD2 FASTK FKBP4 SLC39A4 SLF1 GSKIP YBX3 RRAGC PRDX4 RBM4B DNAAF3 TACO1 MRPS35 PIP5K1C POTEI CTBP1 PEX1 ZNF496 LATS2 APBB1 GLTP TMPO
BTF3 MAFF DDTL FUBP1 ATXN7L3 DIPK1B MOSPD3 FANCM F3 SET C1orf122 RBX1 VDR VIM NKX2-8 SEPTIN5 EIF2B4 RPS15 MTFMT SGMS2 ECI1 SERBP1 RAB4A NET1 KRTCAP3
ZRANB1 TOR4A FLYWCH2 RPL3 CLN3 ZNF440 NQO1 GLS U2AF2 CIAO1 NIPSNAP1 SYDE1 NACC1 RAP1B FAM13A PRR3 CNN3 ATP5PB RPS26P11 RTL6 CYLD CDC25A ENOPH1 ELF4 HNRNPK

Low expression (98):
HSH2D ABCC9 PRDM16 ZBTB47 CPEB3 MCFD2 CACNA1E ZC3HAV1 ZC3H6 PXDN WDR19 PML UBE2Q2 BAIAP3 SNAP91 ACSL6 SLC67A1 B9D1 CLIP4 CYP24A1 NRP1 MERTK ATP7B SAYSD1 RBPJL
DCLK2 ICAM5 ABLIM2 TMEM181 PPP1R2B GPATCH3 FRK SUPT7L BSDC1 ATP7A HPD SCNN1A PRKCG CKM ZNF236 KICS2 DRC4 PRKD3 LTAP1 COL13A1 FBXO41 ABCC10 FAM110A VAMP8 TRMT2B
REPS2 ANKRD26 RNF111 KDELR1 ABHD2 EPDR1 BTG3 NEU1 KLK6 C1QTNF3 LAPTM4A HBA1 KDM6B IGFN1 F2 ASAP3 TM2D3 LTBR ZSCAN31 KLK7 APLP2 POLK MTFP1 ABHD18 H1-0
PRIMPOL IGFBP6 EPM2AIP1 NOLC1 SLC66A2 IL10RB RNASE4 ABCB1 SLC38A12 FAM8A1 POLR2I SCRN3 TSPAN15 PPP1R13B TINAGL1 NKAPD1 NEIL1 FBXO44 OSBPL7 LASP1 IGSF8 HAX1 GIN1

Gene set: CHEMBL569227
Link: https://pubchem.ncbi.nlm.nih.gov/compound/137629471
